Gene set: PA-64-LE28_0.1uM
Species: Homo sapiens
Database: Harmonizome dataset NIBR DRUG-seq U2OS MoA Box Gene Expression Profiles
Description: Dose=0.1uM, BN-82451, Lipid Peroxidation Inhibitors;Cyclooxygenase (COX) Inhibitors;Antioxidants;Sodium Channel Blockers targeting PTGS1, PTGS2, SCN1A, SCN2A, SCN3A (Novartis, 9905090)
Link: https://pubchem.ncbi.nlm.nih.gov/compound/9905090
Set type: drug perturbation
Association: gene-drug perturbation associations by differential expression of gene following drug perturbation
Measurement: gene expression by RNA-seq

Increased expression (49):
RPS15, TIMM17B, NDUFB10, NDUFA9, GSTP1, RPLP2, CCNB1, PSMB6, FTL, RPL18, CTSA, OLFML3, COX8A, RPL37A, RPS27, MLF2, TBCB, POLR2E, HDGF, TMEM214, TMEM9, PHPT1, GADD45GIP1, NDUFA13, LGALS1,
EIF5AL1, MYL12B, NFRKB, MT1E, UQCR11, RPL18A, RPS3, UBC, ATOX1, NDUFA3, TIMM13, NDUFC2, TMEM109, RPS9, FAU, BCKDK, COMMD4, HSD17B11, MZT2A, CALR, WDR46, DOK7, SCAND1, MZT2B

Decreased expression (35):
RPL11 NFKBIA ZNF740 RBPJ LRRC37B RXYLT1 MAGED1 SAV1 HRNR RPS14 MYL6 SPG21 FHL2 CDC20 JDP2 RPS4X EEF1A1 TIAM2 RPL3 RBFOX2 PPDPF VIM TARDBP USP21 MCM3
DHRS2 FRMD5 ARHGEF25 CMTM3 LRRN1 SENP1 TOR1B CLPTM1L HNRNPAB FXN
